# CPC004 MCF7 6H-digitoxin-10.0

Organism: Homo sapiens
Source: Enrichr library LINCS L1000 Chem Pert
Set type: genes differentially expressed after treatment with a drug or compound
Resource: https://clue.io/

Up-regulated or higher (104):
KLF9, PTPN22, SPAG7, NAXD, PLCB3, ADAMTS7, NOTCH1, BAG4, ADAMTS8, CLCN7, JPT2, ARHGAP22, DPYSL4, CLDN7, COL1A1, HTR1B, LINC01565, ATRX, ARHGEF16, IGSF9B, MATR3, DTNA, FBXW10B, HTT, CD3G,
COL10A1, ARID5B, ANKRD12, KCNK1, CARMIL1, GMFB, CR2, EP300, REG1CP, HNF4G, ZKSCAN5, CALY, ZSCAN5A, ZNF862, CYLD, CHML, ARHGAP28, TMEM230, APOO, GOLGA2, NIPSNAP1, ATP2B1, FRY, ARHGAP19, ARPC4,
FCER1G, CACNG5, RALBP1, HAVCR1, PPIL2, TBC1D1, IQGAP1, KRT5, ABCF2, CACNG4, ATXN10, CSNK2A1, LDB1, PROM1, TLR5, ZSWIM1, STUM, COA1, ASIC2, KLHL21, NUP93, HOMER2, CLN3, CTRL, ACSBG1,
EPS8L1, CNOT2, ELAC2, CALU, AMDHD2, LARP1, HLA-DMA, GOLGA1, ARID4A, AKIRIN2-AS1, ZXDC, LAP3, USP14, ATP11A, APOC1, ZWINT, COIL, EVL, PTPRF, ALDOC, ZXDB, CD81, NUDT21, POU5F1P4, ZWILCH,
GPR137, RENBP, DDX28, SPDL1

Down-regulated or lower (74):
ZPBP, ZRSR2, HELZ, CACNB2, ZNF839, CMAS, ADIPOR2, ARNT, IPO13, HOXA10, ZNF232, EPS8L1, EDA2R, ZP2, BBIP1, LHX1, ZSCAN12, HSPA1A, SLC3A2, HSPH1, GABPB1-IT1, BLMH, IGHM, GABRP, COPB2,
ALDOAP2, PPP1R16B, MPC2, WASHC4, AP3S2, SLC19A4P, LYRM1, MELK, DDR1, ZNHIT1, GRIN1, KXD1, C3, ZNF93, INPP1, TEAD3, ALDH18A1, CSNK1A1, TAF7L, ITGA10, NPEPL1, INPP5D, SYTL2, POLR1HASP, ACYP2,
ZSCAN16, COX5A, RPL18, ZNF586, ZNF84, GNRHR, ZZZ3, DICER1, ZNRF4, FLII, RAD9A, EID1, THRA, AGPAT1, ZYX, PRDM14, RFC2, NFIB, NT5DC2, PHC1, EMC8, NRAS, ZZEF1, TIAM1
